# Perindopril (erbumine)_H4

Organism: Homo sapiens
Source: Harmonizome dataset Tahoe Therapeutics Tahoe 100M Perturbation Atlas
Set type: drug perturbation
Association: gene-drug perturbation associations by differential expression of gene following drug perturbation
Measurement: gene expression by RNA-seq

Perindopril (erbumine) perturbation in H4 cell line (Tahoe Therapeutics)

Increased expression (100):
COL6A3, IGFBP3, KYNU, CXCL8, HDAC9, ZCCHC7, DST, GOLGB1, EXT1, INHBA, TTC3, ITGA2, FNIP1, AKAP12, LOX, ZC3HAV1, CALD1, MBD5, ATM, ZBTB20, BBS9, FNDC3B, OR51B5, TNNC1, CLTC,
SEC31A, UMAD1, EGFR, COG5, MACF1, ANKRD17, CREB5, HUWE1, LRBA, XKR6, NAMPT, VMP1, ZFAND3, MSN, HERC4, ANTXR2, PDE4D, TTC17, ANKIB1, STC1, UTY, ANKRD11, MYCBP2, BPTF, MON2,
SEC24D, NALF1, COPB1, SLC7A11, WDPCP, NLGN1, GRAMD1B, ADAMTS6, SEMA5A, IGFBP5, SAMD4A, APP, BNIP3L, GFPT1, IMMP2L, ATXN1, ST3GAL3, NAV3, PTPRG, EHBP1, SUPT3H, CDKAL1, BIRC2, RABGAP1L, USP34,
EPRS1, NR3C1, MYSM1, ANLN, PPIP5K2, IARS1, PDXDC1, ALPK1, ZNF638, USO1, PHF14, SBF2, ANKRD36, FAF1, LYSMD3, LRRC49, SUCO, SND1, MAST4, MCTP2, DYNC1H1, LAMC1, LIMS1, NRDC, SCFD2

Decreased expression (100):
- HSPA5 (heat shock protein family A (Hsp70) member 5)
- GAPDH (glyceraldehyde-3-phosphate dehydrogenase)
- FTL (ferritin light chain)
- TMSB10 (thymosin beta 10)
- HSP90B1 (heat shock protein 90 beta family member 1)
- PTMA (prothymosin alpha)
- HILPDA (hypoxia inducible lipid droplet associated)
- RPLP1 (ribosomal protein lateral stalk subunit P1)
- LOC112694756 (uncharaterized LOC112694756)
- RPL28 (ribosomal protein L28)
- RPL35A (ribosomal protein L35a)
- RPS6 (ribosomal protein S6)
- GNAS (GNAS complex locus)
- RPS8 (ribosomal protein S8)
- RPL23 (ribosomal protein L23)
- RPS19 (ribosomal protein S19)
- SQSTM1 (sequestosome 1)
- ERO1A (endoplasmic reticulum oxidoreductase 1 alpha)
- TPT1 (tumor protein, translationally-controlled 1)
- YBX1 (Y-box binding protein 1)
- HNRNPA2B1 (heterogeneous nuclear ribonucleoprotein A2/B1)
- FAM13A (family with sequence similarity 13 member A)
- RPL34 (ribosomal protein L34)
- WSB1 (WD repeat and SOCS box containing 1)
- AHNAK (AHNAK nucleoprotein)
- CALR (calreticulin)
- RACK1 (receptor for activated C kinase 1)
- PKM (pyruvate kinase M1/2)
- RPS24 (ribosomal protein S24)
- TPM4 (tropomyosin 4)
- TRA2A (transformer 2 alpha homolog)
- KDM3A (lysine demethylase 3A)
- GNPDA1 (glucosamine-6-phosphate deaminase 1)
- WDR45B (WD repeat domain 45B)
- VIM (vimentin)
- MXI1 (MAX interactor 1, dimerization protein)
- RPL12 (ribosomal protein L12)
- RPL9 (ribosomal protein L9)
- RPLP2 (ribosomal protein lateral stalk subunit P2)
- RPL37A (ribosomal protein L37a)
- RPS12 (ribosomal protein S12)
- USP3 (ubiquitin specific peptidase 3)
- S100A6 (S100 calcium binding protein A6)
- RPS21 (ribosomal protein S21)
- RPL19 (ribosomal protein L19)
- SEC61G (SEC61 translocon subunit gamma)
- ADM (adrenomedullin)
- EIF1 (eukaryotic translation initiation factor 1)
- RPL11 (ribosomal protein L11)
- RPL26 (ribosomal protein L26)
- PDIA4 (protein disulfide isomerase family A member 4)
- YWHAZ (tyrosine 3-monooxygenase/tryptophan 5-monooxygenase activation protein zeta)
- RPS20 (ribosomal protein S20)
- S100A10 (S100 calcium binding protein A10)
- RPS29 (ribosomal protein S29)
- SLC2A1 (solute carrier family 2 member 1)
- RTN4 (reticulon 4)
- GARS1 (glycyl-tRNA synthetase 1)
- HLA-B (major histocompatibility complex, class I, B)
- RPL36 (ribosomal protein L36)
- LGALS1 (galectin 1)
- KPNB1 (karyopherin subunit beta 1)
- LMNA (lamin A/C)
- RPS5 (ribosomal protein S5)
- RPLP0 (ribosomal protein lateral stalk subunit P0)
- RPL38 (ribosomal protein L38)
- RLF (RLF zinc finger)
- TPI1 (triosephosphate isomerase 1)
- RPS27A (ribosomal protein S27a)
- GBE1 (1,4-alpha-glucan branching enzyme 1)
- SEPTIN7 (septin 7)
- RPL13A (ribosomal protein L13a)
- TIMP3 (TIMP metallopeptidase inhibitor 3)
- MT1X (metallothionein 1X)
- RPS2 (ribosomal protein S2)
- FLNA (filamin A)
- RBPJ (recombination signal binding protein for immunoglobulin kappa J region)
- RPS17 (ribosomal protein S17)
- ITGA3 (integrin subunit alpha 3)
- S100A9 (S100 calcium binding protein A9)
- TSC22D2 (TSC22 domain family member 2)
- RRBP1 (ribosome binding protein 1)
- RPS11 (ribosomal protein S11)
- RPL32 (ribosomal protein L32)
- HSP90AA1 (heat shock protein 90 alpha family class A member 1)
- ARID4B (AT-rich interaction domain 4B)
- RPS27 (ribosomal protein S27)
- RPL27A (ribosomal protein L27a)
- RPS14 (ribosomal protein S14)
- HELZ (helicase with zinc finger)
- CLEC1B (C-type lectin domain family 1 member B)
- MAP3K2 (mitogen-activated protein kinase kinase kinase 2)
- RPL31 (ribosomal protein L31)
- SDC4 (syndecan 4)
- RPS16 (ribosomal protein S16)
- TIMP1 (TIMP metallopeptidase inhibitor 1)
- HMGB1 (high mobility group box 1)
- P4HB (prolyl 4-hydroxylase subunit beta)
- CAVIN1 (caveolae associated protein 1)
- FUS (FUS DNA/RNA binding protein)
